Organism: Homo sapiens
Source: Harmonizome dataset Tahoe Therapeutics Tahoe 100M Perturbation Atlas
Set type: drug perturbation
Association: gene-drug perturbation associations by differential expression of gene following drug perturbation
Measurement: gene expression by RNA-seq

Increased expression (100):
- HSP90B1 (heat shock protein 90 beta family member 1)
- HSPA5 (heat shock protein family A (Hsp70) member 5)
- CANX (calnexin)
- PDIA3 (protein disulfide isomerase family A member 3)
- ASPH (aspartate beta-hydroxylase)
- TOP2A (DNA topoisomerase II alpha)
- CALR (calreticulin)
- VCL (vinculin)
- GOLGA4 (golgin A4)
- TPM4 (tropomyosin 4)
- HNRNPA2B1 (heterogeneous nuclear ribonucleoprotein A2/B1)
- TTC3 (tetratricopeptide repeat domain 3)
- ALCAM (activated leukocyte cell adhesion molecule)
- HMGA2 (high mobility group AT-hook 2)
- CDK13 (cyclin dependent kinase 13)
- PRELID2 (PRELI domain containing 2)
- WWOX (WW domain containing oxidoreductase)
- AGAP1 (ArfGAP with GTPase domain, ankyrin repeat and PH domain 1)
- GFPT1 (glutamine--fructose-6-phosphate transaminase 1)
- P4HB (prolyl 4-hydroxylase subunit beta)
- ECT2 (epithelial cell transforming 2)
- BZW1 (basic leucine zipper and W2 domains 1)
- EXOC4 (exocyst complex component 4)
- LARP1B (La ribonucleoprotein 1B)
- FNDC3B (fibronectin type III domain containing 3B)
- ENO1 (enolase 1)
- PDIA5 (protein disulfide isomerase family A member 5)
- MKI67 (marker of proliferation Ki-67)
- BBS9 (Bardet-Biedl syndrome 9)
- AP2B1 (adaptor related protein complex 2 subunit beta 1)
- LRRFIP1 (LRR binding FLII interacting protein 1)
- SEC31A (SEC31 homolog A, COPII component)
- DNAJC3 (DnaJ heat shock protein family (Hsp40) member C3)
- PDIA6 (protein disulfide isomerase family A member 6)
- IGFBP3 (insulin like growth factor binding protein 3)
- LMAN1 (lectin, mannose binding 1)
- CSNK1A1 (casein kinase 1 alpha 1)
- IQGAP1 (IQ motif containing GTPase activating protein 1)
- BRIP1 (BRCA1 interacting DNA helicase 1)
- YWHAE (tyrosine 3-monooxygenase/tryptophan 5-monooxygenase activation protein epsilon)
- SEC24D (SEC24 homolog D, COPII component)
- FLNA (filamin A)
- LAMC1 (laminin subunit gamma 1)
- TMF1 (TATA element modulatory factor 1)
- OSBPL10 (oxysterol binding protein like 10)
- MANF (mesencephalic astrocyte derived neurotrophic factor)
- NUCKS1 (nuclear casein kinase and cyclin dependent kinase substrate 1)
- ANXA2 (annexin A2)
- BICD1 (BICD cargo adaptor 1)
- PGM3 (phosphoglucomutase 3)
- SCFD1 (sec1 family domain containing 1)
- RAD51B (RAD51 paralog B)
- TES (testin LIM domain protein)
- LDHA (lactate dehydrogenase A)
- PDIA4 (protein disulfide isomerase family A member 4)
- EHBP1 (EH domain binding protein 1)
- SET (SET nuclear proto-oncogene)
- LAMA4 (laminin subunit alpha 4)
- SEC63 (SEC63 protein translocation regulator)
- ANXA3 (annexin A3)
- NAALADL2 (N-acetylated alpha-linked acidic dipeptidase like 2)
- SSR3 (signal sequence receptor subunit 3)
- IARS1 (isoleucyl-tRNA synthetase 1)
- HP1BP3 (heterochromatin protein 1 binding protein 3)
- TFG (trafficking from ER to golgi regulator)
- GNB1 (G protein subunit beta 1)
- HMGB1 (high mobility group box 1)
- NFX1 (nuclear transcription factor, X-box binding 1)
- ARL6IP1 (ARL6 interacting reticulophagy regulator 1)
- SPATA13 (spermatogenesis associated 13)
- CENPE (centromere protein E)
- SMC4 (structural maintenance of chromosomes 4)
- HYOU1 (hypoxia up-regulated 1)
- RAD50 (RAD50 double strand break repair protein)
- ZRANB3 (zinc finger RANBP2-type containing 3)
- TPX2 (TPX2 microtubule nucleation factor)
- PLS3 (plastin 3)
- ANKRD36 (ankyrin repeat domain 36)
- PRR11 (proline rich 11)
- ESRP1 (epithelial splicing regulatory protein 1)
- ATM (ATM serine/threonine kinase)
- MACC1 (MET transcriptional regulator MACC1)
- CENPP (centromere protein P)
- SIL1 (SIL1 nucleotide exchange factor)
- HUWE1 (HECT, UBA and WWE domain containing E3 ubiquitin protein ligase 1)
- GARS1 (glycyl-tRNA synthetase 1)
- PCSK5 (proprotein convertase subtilisin/kexin type 5)
- PDXDC1 (pyridoxal dependent decarboxylase domain containing 1)
- HMMR (hyaluronan mediated motility receptor)
- DEPDC1 (DEP domain containing 1)
- COPB1 (coat protein complex I subunit beta 1)
- PICALM (phosphatidylinositol binding clathrin assembly protein)
- HMGB2 (high mobility group box 2)
- APOLD1 (apolipoprotein L domain containing 1)
- UGGT1 (UDP-glucose glycoprotein glucosyltransferase 1)
- KIF4A (kinesin family member 4A)
- XPOT (exportin for tRNA)
- FNIP1 (folliculin interacting protein 1)
- FBXO16 (F-box protein 16)
- RSL1D1 (ribosomal L1 domain containing 1)

Decreased expression (100):
TMSB10, MT2A, GAPDH, RPS19, RPL23, RPL35A, TUBB4B, FTL, RPL32, RPS6, B2M, MYH9, TUBA1B, TUBB, KRT7, RPL34, RPL12, TXNRD1, RPLP1, PABPC1, RPLP2, RPL28, RPS11, RPS14, S100A9,
RPL19, EGR1, PLEC, ACTG1, MT1X, RPL35, SMAD3, APP, RPL31, RPL18, NRIP1, UGCG, HSP90AA1, RPL17-C18orf32, PFN1, RPS21, POTEF, RPL13A, SPINT2, ITGB8, RPL11, RPS5, TUBA1C, LUC7L3, RPL26,
RPS23, MATR3, EEF2, LOC112694756, ZFP36L1, RBMS3, RPL36, RPL5, RPS4X, RPS16, CCNL1, RPL8, TPT1, FOSL1, H1-0, RPS8, RPS17, RPS24, RPS29, LAMB3, DDX5, PNISR, ICAM1, AHNAK, SCD,
APLP2, TNFAIP2, CLDN4, GPX4, GNAS, NFKBIA, AKAP12, COX4I1, ARHGAP26, SNX9, ITGA2, PTPN12, IGF2BP2, ITPR3, MAP3K2, TKT, RNF213, SLC25A37, CYBA, RPS27, RPS13, RPL3, RPS10, LMNA, RPS15

Gene list: Vinblastine (sulfate)_HEC-1-A
Vinblastine (sulfate) perturbation in HEC-1-A cell line (Tahoe Therapeutics)
